Organism: Homo sapiens
Source: Harmonizome dataset Tahoe Therapeutics Tahoe 100M Perturbation Atlas
Set type: drug perturbation
Association: gene-drug perturbation associations by differential expression of gene following drug perturbation
Measurement: gene expression by RNA-seq

Increased expression (100):
DCBLD2 BCL2L1 SAMD4A NEBL HIVEP2 SMAD3 TJP1 TNFRSF21 MAN1A1 EPS8 ABTB2 WWC1 EZR EIF4G2 AKAP13 OGT NCEH1 ARHGEF12 HUWE1 MYO1E NEDD4L DIAPH1 VCL BRD2 PICALM
RALGAPB NFAT5 CPNE1 MACF1 HSPA8 PDLIM5 IGF2BP2 FLNA FAM3C FHL2 ABL2 RAB7A APLP2 COPA AKAP9 SVIL RHOA UBE2H PTPN14 CEMIP2 ARIH1 UBR5 DYRK1A FOSB EGFR
TSC22D2 NUP98 DOCK5 NXF1 KMT2E EXT1 SPAG9 YAP1 ANKRD11 SHB LRRC1 ARHGAP42 TES DST KDM6A RTN4 CKAP5 VEGFA STK24 PPARD AMOTL2 TCF7L2 ATP13A3 BCL9L GSK3B
RASAL2 KIAA0232 PSME4 POTEF TOP1 SGMS2 ZFC3H1 NAMPT STX3 TUFT1 NEK7 HSP90AA1 SND1 USP47 SIK3 DNAJB6 PRAG1 PPP1R15A INO80 EIF5 MON2 NHS MALT1 GDI2 ETS1

Decreased expression (100):
- PTMA (prothymosin alpha)
- MAML2 (mastermind like transcriptional coactivator 2)
- TMSB10 (thymosin beta 10)
- AGAP1 (ArfGAP with GTPase domain, ankyrin repeat and PH domain 1)
- SDK1 (sidekick cell adhesion molecule 1)
- FTL (ferritin light chain)
- GAPDH (glyceraldehyde-3-phosphate dehydrogenase)
- KRT8 (keratin 8)
- HSPA5 (heat shock protein family A (Hsp70) member 5)
- CTNNA2 (catenin alpha 2)
- CCND1 (cyclin D1)
- NFIA (nuclear factor I A)
- TPT1 (tumor protein, translationally-controlled 1)
- EHBP1 (EH domain binding protein 1)
- RPS6 (ribosomal protein S6)
- NDRG1 (N-myc downstream regulated 1)
- UBC (ubiquitin C)
- PTPRN2 (protein tyrosine phosphatase receptor type N2)
- ZBTB20 (zinc finger and BTB domain containing 20)
- AHNAK (AHNAK nucleoprotein)
- RPLP1 (ribosomal protein lateral stalk subunit P1)
- IMMP2L (inner mitochondrial membrane peptidase subunit 2)
- TMEM123 (transmembrane protein 123)
- GNAS (GNAS complex locus)
- ARL6IP1 (ARL6 interacting reticulophagy regulator 1)
- PERP (p53 apoptosis effector related to PMP22)
- RPS21 (ribosomal protein S21)
- ARFGEF2 (ARF guanine nucleotide exchange factor 2)
- IER3 (immediate early response 3)
- RPL35A (ribosomal protein L35a)
- EPCAM (epithelial cell adhesion molecule)
- ZMYND8 (zinc finger MYND-type containing 8)
- GPRC5A (G protein-coupled receptor class C group 5 member A)
- RPS27A (ribosomal protein S27a)
- CADPS (calcium dependent secretion activator)
- GMDS (GDP-mannose 4,6-dehydratase)
- EXOC4 (exocyst complex component 4)
- SCD (stearoyl-CoA desaturase)
- SQSTM1 (sequestosome 1)
- SERPINE2 (serpin family E member 2)
- SNTB1 (syntrophin beta 1)
- LOC112694756 (uncharaterized LOC112694756)
- RPS24 (ribosomal protein S24)
- RPL12 (ribosomal protein L12)
- KDM3A (lysine demethylase 3A)
- RPLP2 (ribosomal protein lateral stalk subunit P2)
- MACC1 (MET transcriptional regulator MACC1)
- KRT19 (keratin 19)
- S100A6 (S100 calcium binding protein A6)
- RPS12 (ribosomal protein S12)
- RAD51B (RAD51 paralog B)
- SLC38A1 (solute carrier family 38 member 1)
- RPS25 (ribosomal protein S25)
- NUDT4 (nudix hydrolase 4)
- H1-0 (H1.0 linker histone)
- TPM4 (tropomyosin 4)
- ACTN4 (actinin alpha 4)
- PGK1 (phosphoglycerate kinase 1)
- P4HA1 (prolyl 4-hydroxylase subunit alpha 1)
- S100A10 (S100 calcium binding protein A10)
- RPL31 (ribosomal protein L31)
- ROCK2 (Rho associated coiled-coil containing protein kinase 2)
- DENND1A (DENN domain containing 1A)
- NUCKS1 (nuclear casein kinase and cyclin dependent kinase substrate 1)
- RPS3 (ribosomal protein S3)
- RPL23 (ribosomal protein L23)
- SPDYA (speedy/RINGO cell cycle regulator family member A)
- YWHAB (tyrosine 3-monooxygenase/tryptophan 5-monooxygenase activation protein beta)
- SERINC5 (serine incorporator 5)
- EEPD1 (endonuclease/exonuclease/phosphatase family domain containing 1)
- KRT18 (keratin 18)
- CALM2 (calmodulin 2)
- SOX4 (SRY-box transcription factor 4)
- B2M (beta-2-microglobulin)
- ZMYM2 (zinc finger MYM-type containing 2)
- SRRM3 (serine/arginine repetitive matrix 3)
- FRAS1 (Fraser extracellular matrix complex subunit 1)
- SMARCC1 (SWI/SNF related BAF chromatin remodeling complex subunit C1)
- RPL18 (ribosomal protein L18)
- RPLP0 (ribosomal protein lateral stalk subunit P0)
- XYLT1 (xylosyltransferase 1)
- RPL37A (ribosomal protein L37a)
- MSI2 (musashi RNA binding protein 2)
- HMGA2 (high mobility group AT-hook 2)
- CEMIP (cell migration inducing hyaluronidase 1)
- ANO1 (anoctamin 1)
- CANX (calnexin)
- RAD21 (RAD21 cohesin complex component)
- ARHGAP5 (Rho GTPase activating protein 5)
- RSL1D1 (ribosomal L1 domain containing 1)
- RPS11 (ribosomal protein S11)
- PKM (pyruvate kinase M1/2)
- RPS13 (ribosomal protein S13)
- RPL32 (ribosomal protein L32)
- HSP90B1 (heat shock protein 90 beta family member 1)
- CBX3 (chromobox 3)
- NUFIP2 (nuclear FMR1 interacting protein 2)
- RPL36A (ribosomal protein L36a)
- PATJ (PATJ crumbs cell polarity complex component)
- RPS5 (ribosomal protein S5)

Gene set: Balsalazide (sodium hydrate)_SW1417
Balsalazide (sodium hydrate) perturbation in SW1417 cell line (Tahoe Therapeutics)
